Gene list: Pexidartinib (hydrochloride)_MIA PaCa-2
Species: Homo sapiens
Database: Harmonizome dataset Tahoe Therapeutics Tahoe 100M Perturbation Atlas
Description: Pexidartinib (hydrochloride) perturbation in MIA PaCa-2 cell line (Tahoe Therapeutics)
Set type: drug perturbation
Association: gene-drug perturbation associations by differential expression of gene following drug perturbation
Measurement: gene expression by RNA-seq

Increased expression (100):
- VIM (vimentin)
- CD44 (CD44 molecule (IN blood group))
- GBE1 (1,4-alpha-glucan branching enzyme 1)
- EEF2 (eukaryotic translation elongation factor 2)
- HSP90AB1 (heat shock protein 90 alpha family class B member 1)
- HSP90AA1 (heat shock protein 90 alpha family class A member 1)
- ERRFI1 (ERBB receptor feedback inhibitor 1)
- SET (SET nuclear proto-oncogene)
- ACTG1 (actin gamma 1)
- RAI1 (retinoic acid induced 1)
- TMSB4X (thymosin beta 4 X-linked)
- STAT1 (signal transducer and activator of transcription 1)
- DST (dystonin)
- CENPF (centromere protein F)
- SRGAP1 (SLIT-ROBO Rho GTPase activating protein 1)
- NPM1 (nucleophosmin 1)
- PGK1 (phosphoglycerate kinase 1)
- IMMP2L (inner mitochondrial membrane peptidase subunit 2)
- HSPD1 (heat shock protein family D (Hsp60) member 1)
- SEMA3A (semaphorin 3A)
- LDHA (lactate dehydrogenase A)
- HSP90B1 (heat shock protein 90 beta family member 1)
- MKI67 (marker of proliferation Ki-67)
- RPS12 (ribosomal protein S12)
- RACK1 (receptor for activated C kinase 1)
- BNIP3L (BCL2 interacting protein 3 like)
- EREG (epiregulin)
- PABPC1 (poly(A) binding protein cytoplasmic 1)
- KLF6 (KLF transcription factor 6)
- CXCL8 (C-X-C motif chemokine ligand 8)
- PLK2 (polo like kinase 2)
- KTN1 (kinectin 1)
- EHBP1 (EH domain binding protein 1)
- UAP1 (UDP-N-acetylglucosamine pyrophosphorylase 1)
- IL1RAPL1 (interleukin 1 receptor accessory protein like 1)
- RPS2 (ribosomal protein S2)
- NFAT5 (nuclear factor of activated T cells 5)
- ERO1A (endoplasmic reticulum oxidoreductase 1 alpha)
- SCD (stearoyl-CoA desaturase)
- DLG1 (discs large MAGUK scaffold protein 1)
- CSNK1A1 (casein kinase 1 alpha 1)
- SLC4A7 (solute carrier family 4 member 7)
- RUNX1 (RUNX family transcription factor 1)
- BCAR3 (BCAR3 adaptor protein, NSP family member)
- SERPINE1 (serpin family E member 1)
- SLC38A2 (solute carrier family 38 member 2)
- HNRNPU (heterogeneous nuclear ribonucleoprotein U)
- DNAJC5 (DnaJ heat shock protein family (Hsp40) member C5)
- BIRC3 (baculoviral IAP repeat containing 3)
- RPL37A (ribosomal protein L37a)
- MYOF (myoferlin)
- RPL26 (ribosomal protein L26)
- TRIO (trio Rho guanine nucleotide exchange factor)
- UACA (uveal autoantigen with coiled-coil domains and ankyrin repeats)
- ADGRG6 (adhesion G protein-coupled receptor G6)
- GCNT2 (glucosaminyl (N-acetyl) transferase 2 (I blood group))
- ARL6IP1 (ARL6 interacting reticulophagy regulator 1)
- PIAS2 (protein inhibitor of activated STAT 2)
- ANKRD12 (ankyrin repeat domain 12)
- RASSF8 (Ras association domain family member 8)
- AFF4 (ALF transcription elongation factor 4)
- RIGI (RNA sensor RIG-I)
- PTPRF (protein tyrosine phosphatase receptor type F)
- CANX (calnexin)
- RPS3 (ribosomal protein S3)
- KIF5B (kinesin family member 5B)
- TSC22D1 (TSC22 domain family member 1)
- PDE10A (phosphodiesterase 10A)
- ARHGAP5 (Rho GTPase activating protein 5)
- PTPN12 (protein tyrosine phosphatase non-receptor type 12)
- HNRNPA2B1 (heterogeneous nuclear ribonucleoprotein A2/B1)
- RNF213 (ring finger protein 213)
- MACF1 (microtubule actin crosslinking factor 1)
- TOP2A (DNA topoisomerase II alpha)
- LPP (LIM domain containing preferred translocation partner in lipoma)
- EIF2AK2 (eukaryotic translation initiation factor 2 alpha kinase 2)
- DYNC1H1 (dynein cytoplasmic 1 heavy chain 1)
- ITGB1 (integrin subunit beta 1)
- APP (amyloid beta precursor protein)
- EPHA4 (EPH receptor A4)
- CALR (calreticulin)
- CFAP299 (cilia and flagella associated protein 299)
- LOXL2 (lysyl oxidase like 2)
- TPR (translocated promoter region, nuclear basket protein)
- NAMPT (nicotinamide phosphoribosyltransferase)
- ESYT2 (extended synaptotagmin 2)
- SMURF2 (SMAD specific E3 ubiquitin protein ligase 2)
- NAP1L1 (nucleosome assembly protein 1 like 1)
- YEATS2 (YEATS domain containing 2)
- SYNCRIP (synaptotagmin binding cytoplasmic RNA interacting protein)
- PRKDC (protein kinase, DNA-activated, catalytic subunit)
- EXOC4 (exocyst complex component 4)
- HIVEP3 (HIVEP zinc finger 3)
- PTP4A2 (protein tyrosine phosphatase 4A2)
- MBNL2 (muscleblind like splicing regulator 2)
- NUP58 (nucleoporin 58)
- SERBP1 (SERPINE1 mRNA binding protein 1)
- SDCCAG8 (SHH signaling and ciliogenesis regulator SDCCAG8)
- EFNA5 (ephrin A5)
- HOOK2 (hook microtubule tethering protein 2)

Decreased expression (100):
GAPDH MT2A MT1X FTL RPS6 RPS23 RPLP2 MARK3 RPS15 S100A10 EZR TP63 RPL32 RPL28 TMSB10 RPS10 MAP1LC3B RPS21 RHOA RTN4 SHC1 RPL8 RPS13 RPS11 EMP1
POLR2A RPLP1 AREG EGR1 TSC22D2 RPS19 AHNAK RPS24 TIMP1 TM4SF1 LRP10 RPS29 TPT1 RPS5 PLIN2 EIF4A1 S100A9 TAPBP RPL38 SDC4 UBC UBE2H IER3 DNTTIP1 RHEB
RPL21 WASF2 CREB5 ABTB2 VMP1 UPP1 ZFP36L1 ATP5F1B ASTN2 MAP4K4 CAPN2 CFLAR FOXO3 SLCO4A1 EXT1 H1-0 CHCHD2 SBNO2 GSK3B CD55 CTNND1 ZNFX1 S100A11 HSPB1 IFITM3
HMGB1 RBCK1 NBEAL1 LPGAT1 H3-3B ARID3A KCNK6 UBE2B CSNK1D ASAP1 HMOX1 LPIN1 ABI1 IFRD1 MIDN RABGEF1 RPL19 TRMT112 HSPA5 EPS8 RICTOR FOSB YAP1 CCNL1 KLHL24
